Organism: Homo sapiens
Source: Enrichr library LINCS L1000 Chem Pert
Set type: genes differentially expressed after treatment with a drug or compound
Resource: https://clue.io/

Up-regulated or higher (60):
NUP93, ARTN, HSPH1, CLN3, OR7A5, ZNF83, PLP1, CDC40, ASS1, CEP72, CEP104, FOXC2, ACAN, CASKIN2, ZNF821, PYY, ZNF91, ZWILCH, BRCA2, ERGIC3, KLHL21, ZXDC, TJP1, GOLPH3, SLC11A2,
GRWD1, ITCH, ARID1A, ANKRD12, MTERF3, HCN2, HLA-DOA, AP1S1, ABCA1, FGFR4, GPR31, DNASE2, ZWINT, AKAP13, RRN3, ZXDB, CTBP2, CYLD, FPGS, ANAPC5, ZNF862, ABAT, ABHD2, IGHM, MAN2B1,
EP300, ZSWIM1, SNHG20, SYNGR3, TOMM70, CD81, CDHR1, TRAPPC3, CREBL2, ZSCAN5A

Down-regulated or lower (86):
- PRKCI (protein kinase C iota)
- ATP6V0A1 (ATPase H+ transporting V0 subunit a1)
- IGFBP1 (insulin like growth factor binding protein 1)
- ATP2C1 (ATPase secretory pathway Ca2+ transporting 1)
- YWHAE (tyrosine 3-monooxygenase/tryptophan 5-monooxygenase activation protein epsilon)
- ADD3 (adducin 3)
- ATXN1 (ataxin 1)
- FBXO9 (F-box protein 9)
- EIF2B3 (eukaryotic translation initiation factor 2B subunit gamma)
- SYT11 (synaptotagmin 11)
- DKFZP434A062 (uncharacterized LOC26102)
- ACKR4 (atypical chemokine receptor 4)
- ELK1 (ETS transcription factor ELK1)
- GRM5 (glutamate metabotropic receptor 5)
- CLDN7 (claudin 7)
- HUS1 (HUS1 checkpoint clamp component)
- ARHGAP26 (Rho GTPase activating protein 26)
- DICER1 (dicer 1, ribonuclease III)
- EPB41L1 (erythrocyte membrane protein band 4.1 like 1)
- ABCG1 (ATP binding cassette subfamily G member 1)
- ACTL7A (actin like 7A)
- ATXN10 (ataxin 10)
- ADGRE5 (adhesion G protein-coupled receptor E5)
- H1-10 (H1.10 linker histone)
- RINT1 (RAD50 interactor 1)
- CIAPIN1 (cytokine induced apoptosis inhibitor 1)
- COPS8 (COP9 signalosome subunit 8)
- SYT1 (synaptotagmin 1)
- NIPSNAP1 (nipsnap homolog 1)
- CFAP410 (cilia and flagella associated protein 410)
- ITGB4 (integrin subunit beta 4)
- CHRNA5 (cholinergic receptor nicotinic alpha 5 subunit)
- APMAP (adipocyte plasma membrane associated protein)
- CCDC40 (coiled-coil domain 40 molecular ruler complex subunit)
- DOCK6 (dedicator of cytokinesis 6)
- NALF2 (NALCN channel auxiliary factor 2)
- ATP6V0E2 (ATPase H+ transporting V0 subunit e2)
- IGFBP2 (insulin like growth factor binding protein 2)
- PRKAR1A (protein kinase cAMP-dependent type I regulatory subunit alpha)
- ARSJ (arylsulfatase family member J)
- ZNF10 (zinc finger protein 10)
- CNOT6 (CCR4-NOT transcription complex subunit 6)
- LGALS8 (galectin 8)
- OTUB1 (OTU deubiquitinase, ubiquitin aldehyde binding 1)
- CRIPT (CXXC repeat containing interactor of PDZ3 domain)
- TICAM1 (TIR domain containing adaptor molecule 1)
- ZZZ3 (zinc finger ZZ-type containing 3)
- DCTD (dCMP deaminase)
- CHD7 (chromodomain helicase DNA binding protein 7)
- IPO7 (importin 7)
- CCR1 (C-C motif chemokine receptor 1)
- AOX1 (aldehyde oxidase 1)
- UTP25 (UTP25 small subunit processome component)
- SYK (spleen associated tyrosine kinase)
- PIN1 (peptidylprolyl cis/trans isomerase, NIMA-interacting 1)
- HUNK (hormonally up-regulated Neu-associated kinase)
- TES (testin LIM domain protein)
- TRPM3 (transient receptor potential cation channel subfamily M member 3)
- NTRK2 (neurotrophic receptor tyrosine kinase 2)
- CCDC33 (coiled-coil domain containing 33)
- ZZEF1 (zinc finger ZZ-type and EF-hand domain containing 1)
- NRP1 (neuropilin 1)
- CDC42BPA (CDC42 binding protein kinase alpha)
- CYP2A7 (cytochrome P450 family 2 subfamily A member 7)
- ENPP1 (ectonucleotide pyrophosphatase/phosphodiesterase 1)
- LDLRAP1 (low density lipoprotein receptor adaptor protein 1)
- CCDC81 (coiled-coil domain containing 81)
- KRAS (KRas proto-oncogene, GTPase)
- GAR1 (GAR1 ribonucleoprotein)
- MFNG (MFNG O-fucosylpeptide 3-beta-N-acetylglucosaminyltransferase)
- DPT (dermatopontin)
- ZNF232 (zinc finger protein 232)
- PRKAR1B (protein kinase cAMP-dependent type I regulatory subunit beta)
- AP3B1 (adaptor related protein complex 3 subunit beta 1)
- KEAP1 (kelch like ECH associated protein 1)
- ERG28 (ergosterol biosynthesis 28 homolog)
- EDEM1 (ER degradation enhancing alpha-mannosidase like protein 1)
- FGA (fibrinogen alpha chain)
- MACROH2A1 (macroH2A.1 histone)
- AP3S2 (adaptor related protein complex 3 subunit sigma 2)
- PPP2R3C (protein phosphatase 2 regulatory subunit B''gamma)
- WIPI1 (WD repeat domain, phosphoinositide interacting 1)
- RETREG2 (reticulophagy regulator family member 2)
- ADH5 (alcohol dehydrogenase 5 (class III), chi polypeptide)
- CDC14B (cell division cycle 14B)
- EAF2 (ELL associated factor 2)

Gene list: CPC006 WSUDLCL2 6H-mln4924-11.1
